# CPC006 NCIH596 6H-tw 37-10.0

Organism: Homo sapiens
Source: Enrichr library LINCS L1000 Chem Pert
Set type: genes differentially expressed after treatment with a drug or compound
Resource: https://clue.io/

Up-regulated or higher (53):
ABCA1, ACACA, ACSF2, ADH5, APOE, ARL4D, ASAP3, ASCL1, ASCL3, ASXL2, ATG9A, ATP2B4, ATP5F1D, BIRC2, CACNA1G, CAPZA2, CARMIL1, CCHCR1, CD44, CD86, CD8A, CDC40, CEP76, CORIN, CRELD2,
CTRL, DCAF11, DNAH9, FAH, FAIM, FAM53B, FLJ42627, FZD1, GHR, GRN, GTF2H3, HEBP1, HNRNPA3, HOMER2, IFRD1, INF2, ING1, LDB1, MAP2K7, NTRK2, PKIG, SFN, SPR, TANK, TLCD3A,
UBE3C, UBQLN2, UTP14A

Down-regulated or lower (48):
AJAP1 AKR1C3 ANAPC5 ATXN1 CALCRL CAPN1 CCDC40 CDC42 CDK13 CHIC2 CLCNKB COX7A2 COX7B CPS1-IT1 CRYGC DAXX DDR2 DPF2 FAM114A2 FAM149B1 GATA3 GMNN HESX1 HTR3A HUNK
HUS1 ITCH KCND3 KCTD5 LDB3 LHCGR LYRM1 MACROH2A1 MELK MSH6 MVB12B NRG1 PGRMC1 PHGDH PTPN21 RB1 RECK RPS16 RTN3 SEC61A2 SNTB2 TCF20 ZNF232
